Ungerine
Homo sapiens, Enrichr library LINCS L1000 Chem Pert Consensus Sigs

Set type: genes differentially expressed after treatment with a drug or compound
Resource: https://maayanlab.cloud/sigcom-lincs/#/Download

Up-regulated or higher (246):
NAT1, CHMP5, MATN2, MT1G, COL3A1, UST, CHAC1, POLE2, LST1, CDKN2C, DDAH2, PGAM1, RBP1, ATP10D, TSPAN7, SRC, ZKSCAN7, ALDH1A2, EMP2, SPINK5, ZDHHC6, LEF1, KCTD14, HPSE, SFTPD,
TCN1, WNT5A, DLX2, S100A12, RHBDF1, HAPLN1, IFIT1, XAF1, CIAO1, CCN1, IFNGR2, MSX1, DIRAS3, GNG11, RPA3, MARCKSL1, PFDN5, SOWAHC, ATP10B, TNFAIP6, DLC1, GTF2IRD1, MX2, CCNC, LRRC17,
COTL1, CEP55, PLAT, TCEAL9, CSRP2, PLSCR3, TRIM8, LBH, IGFBP5, PID1, TAGLN, PLEKHJ1, PAN2, FERMT1, PDGFD, ICAM2, TBX2, PRKCA, CCN2, BANK1, SPAG16, XRCC5, TMEM230, UPK1A, HOXB6,
IFI6, ID4, ATP6V1D, TMEM126B, ANPEP, P3H2, DNAJA3, POLR2G, NDRG2, SDC2, IL1R1, ADGRL2, SRP9, CTSE, PPIC, MX1, SMYD2, IFIT3, C2CD2, COMMD8, MT1E, SHLD2, GPX1, TIAM1, ARL3,
LAT2, PPBP, C4BPA, BEX1, FSD1, IVL, IFI44, CXCL14, PLXNA2, COL11A1, PTX3, CTSZ, USP6NL, HPGD, TIMP3, PCGF2, TLR4, RGS13, NKX2-1, CDH2, DNAJB1, OXTR, SFTPA2, TMEM204, PTK2,
MT1H, OAS2, RGS4, ID1, FLRT3, DDR2, OAS1, SERPINB2, GSTT1, CNN2, SFTPB, WBP1L, TNFSF10, BST2, ASF1A, SLCO2A1, ISG15, IFT57, IFI35, HNMT, DKK1, TIMM8B, TM7SF2, RBBP8, SPDL1,
TXNDC9, CENPE, SNRNP25, SCEL, IL6ST, SFTPC, STUB1, MT1F, ADD3, GLRX3, NPR3, SNAP23, FCN3, ANXA5, CRCT1, ID3, CDCA4, HS3ST1, SLC26A2, VPREB3, LIMS1, BACH2, STAT6, PRRX1, EPHX3,
LAMP3, TP53I3, BTG3, ORMDL2, LDOC1, DUOX2, SIAH2, AIMP2, SPARC, EPS8, UBE2D3, POP5, RCAN1, SCYL3, CNPY3, IRAK1, CCDC90B, MS4A1, MT1M, CEMIP, CDC42EP3, RIN2, IFI44L, LYPD1, HOPX,
SRPX2, EDNRB, GRAMD2B, SASH1, MRPL49, POLR3K, SNRPB, QPCT, CYP11A1, MT1HL1, RTP4, LMO2, CYP4B1, IRS1, LTB, OLFML3, CNN3, NGRN, TBX3, RPL10, SEMA5A, TMEM243, SYT17, PF4, NID1,
NUP85, LEPROT, SPSB3, GNG12, NPM3, MXRA8, EXOSC4, TRMT13, PLAC8, FZD6, FSTL1, GBP1, SCML1, PLS3, EIF6, NEK7, GLS, IFIT5, MEA1, SMAGP, BMP2

Down-regulated or lower (244):
HILPDA, TDRD3, FTH1, MOBP, DYSF, LDB3, JAG1, CST7, PDZK1IP1, MAP7, PRODH, IL6R, STOM, KIF1A, RUNX3, IKZF1, OGDH, AGTR1, ESRP1, AHNAK2, FLNA, RAB40B, TPD52L1, FBXO11, DDX3Y,
ATP1A2, RALGDS, FGB, CLIC4, PDE2A, MYB, TAPBP, RBM38, ORM1, MYO5C, MAF, PCSK5, ACSL3, BPHL, HOMER3, SRRM1, OPN3, ST18, PHLDA2, COL15A1, TERF1, HMG20B, UBE2G1, CFD, OSR2,
TFF1, CSF3R, MTA1, MAGEA6, SCD, EPCAM, PDZK1, AZU1, COCH, CLU, DEPTOR, ITPKB, ELANE, ANO3, FAM120A, PIR, STEAP3, CYTIP, FABP5, PIK3R1, AKR1B10, PTHLH, PLXND1, KIAA0930, S100A8,
APOD, DGKZ, CYP4F3, PRTN3, ASS1, F2RL1, PRKACB, CALB1, CP, SUPV3L1, PER2, MAGEA3, NUP210, CHST1, STK10, PRUNE2, MBP, E2F2, AGR2, OSBPL1A, PLN, IPO13, ARPP19, RRAGD, SEMA4D,
HAUS2, MSMB, RPRD2, ZNF160, S100P, ECPAS, YBX3, NRCAM, GABRA5, ERMP1, SPINT2, IL10RA, PDGFRL, LCN2, GUCY1A1, KDM5D, PPP1R1A, CYBA, IL32, SLC7A7, RAB11FIP1, NTRK2, FAR2, BHLHE41, PIP,
SAT1, S100A7, LEFTY1, PADI2, PTBP3, WFDC1, CYP1B1, ABCA2, RAPGEF5, ATP8B1, AQP3, PRR11, ATXN1, GAL, LAMA5, MMD, MYH11, FNBP1, ADA2, RAD23B, MGAM, SOD2, GPM6B, CFB, BSPRY,
TLE1, GREM1, TPD52, SHTN1, STEAP1, CAMK2N1, IL2RG, EIF1AY, TDO2, HMGCS1, ALDH3A1, AK4, IFT122, BIK, CYCS, SLC27A2, TPCN1, CLMN, PHACTR1, KCNAB2, CA2, TNC, NPIPB3, RCAN2, MPO,
NACC2, RRS1, RARRES1, RFK, NAP1L2, KCNAB1, ITGB4, KRT23, HMGN5, FGL2, CAPN3, PTGER4, SLC12A2, CRYM, ZNF721, REEP1, CA12, MUC5B, SDCBP, PRKCB, MYO1F, SVIL, CXCL12, DCLK1, AFF1,
STX1A, PIK3CD, TSPAN15, DAPK1, RAD21, FN1, JUND, TNFRSF17, CRP, CCND2, RNF167, ITM2C, GPR88, SORBS1, FASN, SGCE, ISYNA1, FGF13, MUC16, CELSR2, SPAG1, TF, CA8, IGF2BP3, TARP,
CASP10, ZNF189, PROM1, TRIM36, PTPRD, RPS4Y1, PEG10, OLFM1, QPRT, SLC16A6, KCNJ2, CXCL8, SELPLG, TENT5C, SHB, C3, LTF, CXCL9, GALNT7
